# LJP006 MDAMB231 24H-XMD11-85H-10

Organism: Homo sapiens
Source: Enrichr library LINCS L1000 Chem Pert
Set type: genes differentially expressed after treatment with a drug or compound
Resource: https://clue.io/

Up-regulated or higher (71):
- ABHD4 (abhydrolase domain containing 4, N-acyl phospholipase B)
- ADAMTS1 (ADAM metallopeptidase with thrombospondin type 1 motif 1)
- ALDH2 (aldehyde dehydrogenase 2 family member)
- ALDOC (aldolase, fructose-bisphosphate C)
- ASS1 (argininosuccinate synthase 1)
- ATP2B1 (ATPase plasma membrane Ca2+ transporting 1)
- BNIP3L (BCL2 interacting protein 3 like)
- CCDC85B (coiled-coil domain containing 85B)
- CPA3 (carboxypeptidase A3)
- CYB5A (cytochrome b5 type A)
- CYP51A1 (cytochrome P450 family 51 subfamily A member 1)
- DDIT4 (DNA damage inducible transcript 4)
- DHCR24 (24-dehydrocholesterol reductase)
- DHCR7 (7-dehydrocholesterol reductase)
- EBP (EBP cholestenol delta-isomerase)
- ERG28 (ergosterol biosynthesis 28 homolog)
- EZR (ezrin)
- FABP4 (fatty acid binding protein 4)
- FADS1 (fatty acid desaturase 1)
- FADS2 (fatty acid desaturase 2)
- FDFT1 (farnesyl-diphosphate farnesyltransferase 1)
- FDPS (farnesyl diphosphate synthase)
- FTH1 (ferritin heavy chain 1)
- FYN (FYN proto-oncogene, Src family tyrosine kinase)
- GDI1 (GDP dissociation inhibitor 1)
- GSTM3 (glutathione S-transferase mu 3)
- HMGCR (3-hydroxy-3-methylglutaryl-CoA reductase)
- HMGCS1 (3-hydroxy-3-methylglutaryl-CoA synthase 1)
- HSD17B7 (hydroxysteroid 17-beta dehydrogenase 7)
- IDH1 (isocitrate dehydrogenase (NADP(+)) 1)
- IDI1 (isopentenyl-diphosphate delta isomerase 1)
- IDS (iduronate 2-sulfatase)
- INSIG1 (insulin induced gene 1)
- INSIG2 (insulin induced gene 2)
- KIF2C (kinesin family member 2C)
- KLHL24 (kelch like family member 24)
- LAMP2 (lysosome associated membrane protein 2)
- LAPTM4B (lysosomal protein transmembrane 4 beta)
- LCN2 (lipocalin 2)
- LDLR (low density lipoprotein receptor)
- LDOC1 (LDOC1 regulator of NFKB signaling)
- LGMN (legumain)
- LPIN1 (lipin 1)
- LSS (lanosterol synthase)
- MACF1 (microtubule actin crosslinking factor 1)
- MAN1A1 (mannosidase alpha class 1A member 1)
- ME1 (malic enzyme 1)
- MSMO1 (methylsterol monooxygenase 1)
- NEU1 (neuraminidase 1)
- NOL3 (nucleolar protein 3)
- NSDHL (NAD(P) dependent 3-beta-hydroxysteroid dehydrogenase NSDHL)
- ORAI3 (ORAI calcium release-activated calcium modulator 3)
- PBXIP1 (PBX homeobox interacting protein 1)
- PCYOX1 (prenylcysteine oxidase 1)
- PPL (periplakin)
- QPRT (quinolinate phosphoribosyltransferase)
- RHOB (ras homolog family member B)
- ROBO1 (roundabout guidance receptor 1)
- SC5D (sterol-C5-desaturase)
- SCD (stearoyl-CoA desaturase)
- SERINC1 (serine incorporator 1)
- SLC6A8 (solute carrier family 6 member 8)
- SQLE (squalene epoxidase)
- SQSTM1 (sequestosome 1)
- SREBF2 (sterol regulatory element binding transcription factor 2)
- STXBP1 (syntaxin binding protein 1)
- SULT1A1 (sulfotransferase family 1A member 1)
- SULT1C2 (sulfotransferase family 1C member 2)
- TM7SF2 (transmembrane 7 superfamily member 2)
- TPP1 (tripeptidyl peptidase 1)
- TUBA1A (tubulin alpha 1a)

Down-regulated or lower (107):
- AURKA (aurora kinase A)
- LTF (lactotransferrin)
- CHPT1 (choline phosphotransferase 1)
- ZNF22 (zinc finger protein 22)
- CDC25A (cell division cycle 25A)
- CCNA2 (cyclin A2)
- AURKB (aurora kinase B)
- ZEB1 (zinc finger E-box binding homeobox 1)
- STK24 (serine/threonine kinase 24)
- MKI67 (marker of proliferation Ki-67)
- ACSL5 (acyl-CoA synthetase long chain family member 5)
- RGS10 (regulator of G protein signaling 10)
- CDC45 (cell division cycle 45)
- ALOX5AP (arachidonate 5-lipoxygenase activating protein)
- GINS1 (GINS complex subunit 1)
- POSTN (periostin)
- MYLK (myosin light chain kinase)
- TRIP13 (thyroid hormone receptor interactor 13)
- CENPE (centromere protein E)
- FANCI (FA complementation group I)
- EED (embryonic ectoderm development)
- PLK1 (polo like kinase 1)
- PLA2G2A (phospholipase A2 group IIA)
- CDKN2C (cyclin dependent kinase inhibitor 2C)
- BUB1 (BUB1 mitotic checkpoint serine/threonine kinase)
- ASF1B (anti-silencing function 1B histone chaperone)
- PBK (PDZ binding kinase)
- DLGAP5 (DLG associated protein 5)
- KIF11 (kinesin family member 11)
- CDC7 (cell division cycle 7)
- PRIM1 (DNA primase subunit 1)
- SPDL1 (spindle apparatus coiled-coil protein 1)
- TPX2 (TPX2 microtubule nucleation factor)
- TOP2A (DNA topoisomerase II alpha)
- BCL2 (BCL2 apoptosis regulator)
- USP1 (ubiquitin specific peptidase 1)
- MCM4 (minichromosome maintenance complex component 4)
- TMEM176A (transmembrane protein 176A)
- MYB (MYB proto-oncogene, transcription factor)
- CD44 (CD44 molecule (IN blood group))
- PTTG1 (PTTG1 regulator of sister chromatid separation, securin)
- DDX60 (DExD/H-box helicase 60)
- RBBP8 (RB binding protein 8, endonuclease)
- FOXM1 (forkhead box M1)
- ERAP2 (endoplasmic reticulum aminopeptidase 2)
- GBP1 (guanylate binding protein 1)
- MAPK13 (mitogen-activated protein kinase 13)
- ADRB2 (adrenoceptor beta 2)
- DTL (denticleless E3 ubiquitin protein ligase adapter)
- CCNB2 (cyclin B2)
- NDC80 (NDC80 kinetochore complex component)
- BCL2A1 (BCL2 related protein A1)
- DONSON (DNA replication fork stabilization factor DONSON)
- SLC43A3 (solute carrier family 43 member 3)
- LMNB1 (lamin B1)
- MLLT11 (MLLT11 transcription factor 7 cofactor)
- RFTN1 (raftlin, lipid raft linker 1)
- FEN1 (flap structure-specific endonuclease 1)
- PLAAT4 (phospholipase A and acyltransferase 4)
- SUV39H1 (SUV39H1 histone lysine methyltransferase)
- HMGB2 (high mobility group box 2)
- IGFBP4 (insulin like growth factor binding protein 4)
- GINS2 (GINS complex subunit 2)
- PARP2 (poly(ADP-ribose) polymerase 2)
- DUT (deoxyuridine triphosphatase)
- CENPU (centromere protein U)
- HJURP (Holliday junction recognition protein)
- CDCA3 (cell division cycle associated 3)
- NSD2 (nuclear receptor binding SET domain protein 2)
- MELK (maternal embryonic leucine zipper kinase)
- KIF18B (kinesin family member 18B)
- RRM2 (ribonucleotide reductase regulatory subunit M2)
- CDK1 (cyclin dependent kinase 1)
- BRCA1 (BRCA1 DNA repair associated)
- ZWINT (ZW10 interacting kinetochore protein)
- MCM3 (minichromosome maintenance complex component 3)
- RFC4 (replication factor C subunit 4)
- HMGB1 (high mobility group box 1)
- SPATS2L (spermatogenesis associated serine rich 2 like)
- DEK (DEK proto-oncogene)
- PSMB8 (proteasome 20S subunit beta 8)
- MCM10 (minichromosome maintenance 10 replication initiation factor)
- PRC1 (protein regulator of cytokinesis 1)
- MYBL2 (MYB proto-oncogene like 2)
- MYBL1 (MYB proto-oncogene like 1)
- RFC3 (replication factor C subunit 3)
- KIF4A (kinesin family member 4A)
- CDKN3 (cyclin dependent kinase inhibitor 3)
- BIRC5 (baculoviral IAP repeat containing 5)
- MCM5 (minichromosome maintenance complex component 5)
- CNR1 (cannabinoid receptor 1)
- RAD51 (RAD51 recombinase)
- RAD51AP1 (RAD51 associated protein 1)
- JADE2 (jade family PHD finger 2)
- LIG1 (DNA ligase 1)
- EZH2 (enhancer of zeste 2 polycomb repressive complex 2 subunit)
- UBE2C (ubiquitin conjugating enzyme E2 C)
- PSMB9 (proteasome 20S subunit beta 9)
- CBR3 (carbonyl reductase 3)
- POLE2 (DNA polymerase epsilon 2, accessory subunit)
- CEP55 (centrosomal protein 55)
- TMEM176B (transmembrane protein 176B)
- CENPA (centromere protein A)
- SLC26A2 (solute carrier family 26 member 2)
- PRKCH (protein kinase C eta)
- TMPO (thymopoietin)
- RFC2 (replication factor C subunit 2)
